Gene list: EPG-BT20
Species: Homo sapiens
Database: Enrichr library LINCS L1000 Ligand Perturbations
Set type: genes differentially expressed after treatment with a ligand
Resource: https://clue.io/

Up-regulated or higher (157):
HSD11B1, MIR22HG, SMC1A, COXFA4L2, TIAM1, KRT14, HBEGF, LEF1, KLF10, DUSP2, SPRR1A, PTP4A1, CTNNAL1, FGFBP1, SFN, NOP16, MAP1B, CCL20, PLAU, SMAD3, AREG, SPRY4, MCAM, IFI16, PCOLCE2,
CD24, IL4R, SLCO4A1, FOSB, DDX21, SERPINA1, NR4A3, CCL18, FCMR, LIF, DUSP7, HSPH1, NR4A1, CD44, DUSP4, DACH1, EIF2S3, PFKFB3, TUBB6, SPRY2, CDKN1A, GLS, KLF4, G0S2, TGM2,
TCIM, SLC47A1, PLAT, SERPINB2, ODC1, CDC42EP3, ATG3, PTPRE, CTSC, DUSP5, WARS1, NRP1, EIF5A, STK10, FKBP1A, THSD7A, CARD10, TOP1, TRIB1, ALDH1A3, PER2, MAPKAPK3, IGF1R, RAB31, DYRK3,
TNFRSF12A, SLC20A1, EGR3, JUN, SLC2A3, EIF5, NETO2, QPCT, PTHLH, STK17A, RNF167, CHGB, PRPF4, LAMC2, EGR1, MAFF, ITGA6, MYC, OSBPL10, CD200, STC1, BAG3, LAMB3, UPP1, SLC35G2,
FAM3C, RGS17, FOSL1, ACTC1, CCND1, YRDC, TFPI2, ICAM1, WWTR1, PHLDA2, ASPH, EPHA2, JAG1, TLCD3A, SEMA3A, CCL4, BHLHE40, ISG20, AMD1, UGT2B28, EPHA3, PHLDA1, RGS2, PLAUR, KDM6B,
DUSP6, TGFA, SPRED2, TM4SF1, F2RL1, IL6ST, IER3, PPRC1, STX1A, ADORA2B, GALNT14, PNP, GRPEL1, ADM, PRNP, TMEM45A, PFKP, CALB1, NR3C1, CST7, FABP5, GPRC5A, EGR2, SLC7A1, GDF15,
S100A2, C3orf52, AKAP12, TES, MCL1, TUBB2A, PRR7

Down-regulated or lower (150):
- ABCD3 (ATP binding cassette subfamily D member 3)
- ACSL5 (acyl-CoA synthetase long chain family member 5)
- ALDH2 (aldehyde dehydrogenase 2 family member)
- ANOS1 (anosmin 1)
- ANXA9 (annexin A9)
- ATP2A3 (ATPase sarcoplasmic/endoplasmic reticulum Ca2+ transporting 3)
- BAMBI (BMP and activin membrane bound inhibitor)
- BGN (biglycan)
- BST2 (bone marrow stromal cell antigen 2)
- CAST (calpastatin)
- CD163 (CD163 molecule)
- CDH11 (cadherin 11)
- CEACAM7 (CEA cell adhesion molecule 7)
- CIRBP (cold inducible RNA binding protein)
- CLIC3 (CLIC family member 3)
- CLIC5 (CLIC family member 5)
- CLU (clusterin)
- COG2 (component of oligomeric golgi complex 2)
- COL11A1 (collagen type XI alpha 1 chain)
- COLEC12 (collectin subfamily member 12)
- COMT (catechol-O-methyltransferase)
- CPNE1 (copine 1)
- CPNE3 (copine 3)
- CRIP1 (cysteine rich protein 1)
- CRISP3 (cysteine rich secretory protein 3)
- CYP4B1 (cytochrome P450 family 4 subfamily B member 1)
- DAB2 (DAB adaptor protein 2)
- DAPK1 (death associated protein kinase 1)
- DBI (diazepam binding inhibitor, acyl-CoA binding protein)
- DDX17 (DEAD-box helicase 17)
- DDX3Y (DEAD-box helicase 3 Y-linked)
- DDX60 (DExD/H-box helicase 60)
- DEPP1 (DEPP autophagy regulator 1)
- DLGAP5 (DLG associated protein 5)
- DNAJA3 (DnaJ heat shock protein family (Hsp40) member A3)
- DPYSL3 (dihydropyrimidinase like 3)
- ECI1 (enoyl-CoA delta isomerase 1)
- EFCAB14 (EF-hand calcium binding domain 14)
- EFHD1 (EF-hand domain family member D1)
- EHF (ETS homologous factor)
- EIF1AY (eukaryotic translation initiation factor 1A Y-linked)
- EPHX1 (epoxide hydrolase 1)
- FAM111A (FAM111 trypsin like peptidase A)
- FCGBP (Fc gamma binding protein)
- GALNT10 (polypeptide N-acetylgalactosaminyltransferase 10)
- GAS1 (growth arrest specific 1)
- GATA3 (GATA binding protein 3)
- GLG1 (golgi glycoprotein 1)
- GLUL (glutamate-ammonia ligase)
- GOLPH3L (golgi phosphoprotein 3 like)
- GRN (granulin precursor)
- GSDMB (gasdermin B)
- H1-2 (H1.2 linker histone, cluster member)
- H2AC6 (H2A clustered histone 6)
- H3C10 (H3 clustered histone 10)
- HOXA5 (homeobox A5)
- HOXC6 (homeobox C6)
- HSD17B2 (hydroxysteroid 17-beta dehydrogenase 2)
- IFI44 (interferon induced protein 44)
- IGFBP4 (insulin like growth factor binding protein 4)
- IQGAP2 (IQ motif containing GTPase activating protein 2)
- KCNK1 (potassium two pore domain channel subfamily K member 1)
- KDM5D (lysine demethylase 5D)
- KIF20A (kinesin family member 20A)
- KIF5C (kinesin family member 5C)
- KRT20 (keratin 20)
- LAGE3 (L antigen family member 3)
- LAPTM5 (lysosomal protein transmembrane 5)
- LRIG1 (leucine rich repeats and immunoglobulin like domains 1)
- LTF (lactotransferrin)
- LY6E (lymphocyte antigen 6 family member E)
- MAFB (MAF bZIP transcription factor B)
- MAGEA3 (MAGE family member A3)
- METRN (meteorin, glial cell differentiation regulator)
- MFAP2 (microfibril associated protein 2)
- MFAP3L (microfibril associated protein 3 like)
- MGP (matrix Gla protein)
- MINDY1 (MINDY lysine 48 deubiquitinase 1)
- MT1M (metallothionein 1M)
- MYB (MYB proto-oncogene, transcription factor)
- MZB1 (marginal zone B and B1 cell specific protein)
- NAT1 (N-acetyltransferase 1)
- NBPF10 (NBPF member 10)
- NDC80 (NDC80 kinetochore complex component)
- NDRG2 (NDRG family member 2)
- NDRG3 (NDRG family member 3)
- NDUFS6 (NADH:ubiquinone oxidoreductase subunit S6)
- NEAT1 (nuclear paraspeckle assembly transcript 1)
- NFKBIA (NFKB inhibitor alpha)
- NR2F2 (nuclear receptor subfamily 2 group F member 2)
- NRCAM (neuronal cell adhesion molecule)
- NRN1 (neuritin 1)
- NUPR1 (nuclear protein 1, transcriptional regulator)
- OAS1 (2'-5'-oligoadenylate synthetase 1)
- OBSL1 (obscurin like cytoskeletal adaptor 1)
- OLFM1 (olfactomedin 1)
- PADI2 (peptidyl arginine deiminase 2)
- PBX1 (PBX homeobox 1)
- PDCD4 (programmed cell death 4)
- PIK3C2B (phosphatidylinositol-4-phosphate 3-kinase catalytic subunit type 2 beta)
- PIP5K1B (phosphatidylinositol-4-phosphate 5-kinase type 1 beta)
- PLAAT4 (phospholipase A and acyltransferase 4)
- PLAC8 (placenta associated 8)
- PLXNB2 (plexin B2)
- PPP1R3C (protein phosphatase 1 regulatory subunit 3C)
- PROM1 (prominin 1)
- PTPRF (protein tyrosine phosphatase receptor type F)
- PYCARD (PYD and CARD domain containing)
- RARRES1 (retinoic acid receptor responder 1)
- RHOB (ras homolog family member B)
- RHOC (ras homolog family member C)
- RNASE1 (ribonuclease A family member 1, pancreatic)
- RPL37A (ribosomal protein L37a)
- RPL38 (ribosomal protein L38)
- RXRA (retinoid X receptor alpha)
- SCAND1 (SCAN domain containing 1)
- SCARB2 (scavenger receptor class B member 2)
- SDC1 (syndecan 1)
- SELENBP1 (selenium binding protein 1)
- SELENOP (selenoprotein P)
- SELENOW (selenoprotein W)
- SEPTIN8 (septin 8)
- SERPINA3 (serpin family A member 3)
- SESN1 (sestrin 1)
- SH3BGRL (SH3 domain binding glutamate rich protein like)
- SLC11A2 (solute carrier family 11 member 2)
- SLC4A4 (solute carrier family 4 member 4)
- SLC5A6 (solute carrier family 5 member 6)
- SMYD3 (SET and MYND domain containing 3)
- SOX4 (SRY-box transcription factor 4)
- SPINK2 (serine peptidase inhibitor Kazal type 2)
- SRRM2 (serine/arginine repetitive matrix 2)
- SSPN (sarcospan)
- STAB1 (stabilin 1)
- TMT1A (thiol methyltransferase 1A)
- TNFSF10 (TNF superfamily member 10)
- TNFSF4 (TNF superfamily member 4)
- TOP2A (DNA topoisomerase II alpha)
- TPD52L1 (TPD52 like 1)
- TRAK2 (trafficking kinesin protein 2)
- TSC22D3 (TSC22 domain family member 3)
- TTC3 (tetratricopeptide repeat domain 3)
- TTC39A (tetratricopeptide repeat domain 39A)
- TXNIP (thioredoxin interacting protein)
- VAMP1 (vesicle associated membrane protein 1)
- VGLL4 (vestigial like family member 4)
- VPS28 (VPS28 subunit of ESCRT-I)
- VTCN1 (V-set domain containing T cell activation inhibitor 1)
- WBP1L (WW domain binding protein 1 like)
- XAF1 (XIAP associated factor 1)
